Gene set: BRD-U07805514_saracatinib_PC3_24_h_3.33_um
Species: Homo sapiens
Database: Harmonizome dataset LINCS L1000 CMAP Signatures of Differentially Expressed Genes for Small Molecules
Set type: small molecule perturbation
Association: gene-small molecule associations by differential expression of gene following small molecule perturbation
Measurement: gene expression by L1000 assay

Increased expression (65):
- 1060P11.3
- AHNAK (AHNAK nucleoprotein)
- AP2B1 (adaptor related protein complex 2 subunit beta 1)
- AREG (amphiregulin)
- ATF3 (activating transcription factor 3)
- BAX (BCL2 associated X, apoptosis regulator)
- BST2 (bone marrow stromal cell antigen 2)
- CD24 (CD24 molecule)
- CD59 (CD59 molecule (CD59 blood group))
- CDH1 (cadherin 1)
- CTSB (cathepsin B)
- CTSZ (cathepsin Z)
- CXADR (CXADR cell adhesion molecule)
- CXCL14 (C-X-C motif chemokine ligand 14)
- DCLK1 (doublecortin like kinase 1)
- DDIT4 (DNA damage inducible transcript 4)
- DDX21 (DExD-box helicase 21)
- DEFB1 (defensin beta 1)
- DNMT3B (DNA methyltransferase 3 beta)
- EMP3 (epithelial membrane protein 3 (MAM blood group))
- EOGT (EGF domain specific O-linked N-acetylglucosamine transferase)
- FN1 (fibronectin 1)
- GDF15 (growth differentiation factor 15)
- GLIPR1 (GLI pathogenesis related 1)
- H3-3B (H3.3 histone B)
- HIRA (histone cell cycle regulator)
- HK1 (hexokinase 1)
- HMOX1 (heme oxygenase 1)
- IER5 (immediate early response 5)
- IGFBP3 (insulin like growth factor binding protein 3)
- JUN (Jun proto-oncogene, AP-1 transcription factor subunit)
- KRT14 (keratin 14)
- KRT23 (keratin 23)
- LCN2 (lipocalin 2)
- LMNA (lamin A/C)
- LPL (lipoprotein lipase)
- LXN (latexin)
- MAFF (MAF bZIP transcription factor F)
- MGLL (monoglyceride lipase)
- MMP9 (matrix metallopeptidase 9)
- MT1H (metallothionein 1H)
- NR4A2 (nuclear receptor subfamily 4 group A member 2)
- NRIP1 (nuclear receptor interacting protein 1)
- PCYOX1 (prenylcysteine oxidase 1)
- PDGFC (platelet derived growth factor C)
- PDLIM4 (PDZ and LIM domain 4)
- PERP (p53 apoptosis effector related to PMP22)
- PLPP3 (phospholipid phosphatase 3)
- PRNP (prion protein (Kanno blood group))
- PRR7 (proline rich 7, synaptic)
- SFN (stratifin)
- SIK1 (salt inducible kinase 1)
- SLC1A1 (solute carrier family 1 member 1)
- SLC30A1 (solute carrier family 30 member 1)
- SPOCK1 (SPARC (osteonectin), cwcv and kazal like domains proteoglycan 1)
- SRGN (serglycin)
- STOM (stomatin)
- TACSTD2 (tumor associated calcium signal transducer 2)
- TMEM158 (transmembrane protein 158)
- TNC (tenascin C)
- TNPO1 (transportin 1)
- TOB1 (transducer of ERBB2, 1)
- XIST (X inactive specific transcript)
- ZFP36L2 (ZFP36 like 2 zinc finger CCCH-type)
- ZNF185 (zinc finger protein 185 with LIM domain)

Decreased expression (58):
PEG3, PIGP, HEY1, ORMDL2, KRT18, AGT, AURKB, DKK1, TSPAN8, POLD4, IGFBP5, SLC2A6, ACD, GYPC, GATA6, PCSK6, THTPA, NDUFAF3, NIPSNAP1, TAF10, UXT, TCTA, SERPINE1, GZMA, MYRF,
ROGDI, GALE, PLN, GZMH, TES, GABRP, PPP1R13B, SLC2A5, NOL3, TCEAL9, COL5A2, NRN1, CP, CPS1, SULT1C2, GSTA1, HDAC6, AGR2, CCL4, EMG1, GIMAP5, MRPL57, CALM3, GRK5, RPS11,
RPA3, BEX3, MB, MEA1, MAF, HLA-DQA1, TPSAB1, TCEAL4
